CPC017 MCF7 6H-ryuvidine-10.0
Homo sapiens, Enrichr library LINCS L1000 Chem Pert

Set type: genes differentially expressed after treatment with a drug or compound
Resource: https://clue.io/

Up-regulated or higher (63):
AAGAB, AASS, ABCC5, ALG12, AP2B1, AQP7, ARHGAP33, ATP2B3, AURKA, BTBD7, C11orf71, CACNG4, CACNG5, CCDC30, CCR9, CD44, CDC42EP4, CHD8, COIL, COL4A3, COMMD8, CUL4B, CYLD, DBR1, DTL,
DTX2, GGCX, HMBS, HNF4G, HOMER2, IKZF1, ITGB1BP1, IVD, JPT2, KAZN, KDM4A, LAP3, MAPKBP1, MARS1, MBTPS1, MICOS10P1, MPP3, NABP1, NPR1, PIP4K2A, PPCDC, PRCP, PRR16, REEP5, RELB,
RTN3, SH3BP5, SIGLEC8, SIRT3, SPICE1, TAF4, TAFAZZIN, TAPBPL, TM4SF1, TMPRSS3, UBQLN2, WSB1, ZC3H7B

Down-regulated or lower (18):
- CIB2 (calcium and integrin binding family member 2)
- CEBPE (CCAAT enhancer binding protein epsilon)
- GPAA1 (glycosylphosphatidylinositol anchor attachment 1)
- CPS1 (carbamoyl-phosphate synthase 1)
- ASGR2 (asialoglycoprotein receptor 2)
- FOXO4 (forkhead box O4)
- CGREF1 (cell growth regulator with EF-hand domain 1)
- CSNK2A1 (casein kinase 2 alpha 1)
- CCDC81 (coiled-coil domain containing 81)
- IFNA2 (interferon alpha 2)
- APEH (acylaminoacyl-peptide hydrolase)
- CDHR1 (cadherin related family member 1)
- SLC35F6 (solute carrier family 35 member F6)
- NALF2 (NALCN channel auxiliary factor 2)
- ADRB3 (adrenoceptor beta 3)
- NTRK2 (neurotrophic receptor tyrosine kinase 2)
- CTDP1 (CTD phosphatase 1)
- AHSA1 (activator of HSP90 ATPase activity 1)
